A549 RUXOLITINIB 1ΜM 72H
Homo sapiens, Enrichr library Sciplex Drug Perturbation Signatures 2025

Set type: genes differentially expressed after treatment with a drug or compound
Resource: https://jaspar.elixir.no/

Up-regulated or higher (500):
PCED1B LATS2 TTC17 GCC2 COL27A1 BICC1 CDC42BPA ARHGAP26 COL4A5 RNF111 PPARG CLIP1 KDM6A TAF2 SLC41A2 IMMP2L WRN CHD3 MYO5C FBXL20 HIP1 PI4KA SLC12A2 BPTF PDE1C
CNKSR3 RABEP2 CSTPP1 VPS13D MACROD2 PHC3 ANKRD27 ZSWIM6 MTCL1 RAPGEF2 POC1B PSME4 NBEA TM4SF1 ABCC3 GPCPD1 HUWE1 SLC37A3 TFPI ENSA YEATS2 CYP24A1 TMEM263 MEGF9 CBFA2T2
GFPT1 SDCCAG8 MIPOL1 BABAM2 OGA ARHGEF28 HMBOX1 PPP6R2 ERGIC2 RNF38 ALDH3A2 ALPK2 LRMDA CPEB2 TLE5 ZFAND3 UNC13B TANK CLSTN1 MUC5AC DENND1B SNX29 FLVCR1 BICRAL PLS1
GPD2 ELF2 RERE SLC39A9 MNAT1 NBAS PPP3CB PHF14 TMEM156 MGLL GDNF NRAS RHPN2 SMOC1 COL4A4 SUSD1 EPS8 TNRC6A PLA2G4A OSTC SIK3 SYT17 MIA3 HNRNPC CLU
TRAM1 USP22 DIAPH2 PLAUR UTRN TAF1D MUC5B SHLD1 TOM1L2 PRICKLE2 RAP1B AQR SRSF11 MPG PDXK SP3 AGFG1 TMOD3 RHEB ATXN3 SPG7 WDFY3 ANKRD28 CPLX2 LRP6
DAD1 UBE2Q2 ARL3 DNMT3A KAT6B FRMD3 MYADM SEC31A TNFRSF10B MCU KSR1 NOL3 FRAS1 WDR45B PPP2R5A PTGS2 ITFG2 ZFAND6 TRA2B PLCXD3 WSB1 AGR2 GNAI1 POGZ TM7SF3
MAML3 SIK2 TP63 USP53 SVIL NRF1 FANCC MLLT3 LPGAT1 BTBD7 SWAP70 PRMT7 PDGFD ULK2 PTPRA ITGB5 UBE2Z GPBP1L1 CNTN1 RNF145 ENAH BAZ2B WDR26 PKD1 APPBP2
NCOA6 RIN2 RAP1GAP2 LRBA DIP2B GRAMD1A CST1 SEC24A VCAN PDS5A IFT54 USP9X NEDD9 ABLIM1 ATXN2 GARNL3 ALDH1A1 NLN TOP2B SOS1 THSD7A MICU2 MTHFD1L GON4L ABHD2
FCHSD2 LIMCH1 LCLAT1 FBXO11 SAMD4A EPB41L5 PPP1R21 ENOSF1 BMPR1B KLHL24 UTY ACBD6 P3H2 GATAD2B AGAP1 SPATA6L AKAP12 RFX3 FAM168B SLC38A2 PRRC2B FBXO17 RNF217 SEMA3C ANK3
TNFRSF10D ESYT2 PTPRK ST8SIA4 SLC25A16 FOXK1 TRIM38 SEL1L3 TENM3 CNTNAP3 AKAP13 FAM177A1 ATE1 XRN1 RPS6KA3 ATOSA ZBTB20 SPATS2L CSNK1A1 EML4 PICALM PCLO FAM117B KRIT1 RFX7
MNT MATN2 AKT3 KLHDC4 RHOBTB1 BCAS1 NR3C1 NBEAL1 UEVLD PPP1R13B NR1D2 ITCH GCFC2 HERC4 ARHGAP10 SOX4 TGFBR2 ACYP2 GPRIN3 NR4A1 ZNRF1 CTSS VPS54 FOXO1 MORF4L1
PARVA MPP3 PHYKPL PDE8B PPM1A PDE3A TCP11L1 WDR11 TSPAN3 PDE7A AGO4 FHIT PIP5K1A RASEF DOCK5 SULT2B1 CARS2 RNF115 LARP7 EEPD1 DNAJC3 COG5 WWP1 PARM1 WDPCP
GOLGB1 PDE10A AK1 LCOR RALGAPA2 DCTN4 PHLPP1 MARCHF7 SLC35F3 HOOK3 DYNC2I1 CPLANE1 SH3GLB1 ADAM17 SIPA1L3 ARID1B EXOC6 SOS2 N4BP2L2 GOSR1 FGL1 SREK1 TP53 DTNB DCAF6
AKAP9 LINGO2 PATJ MYO9A PDE4D STT3B FPGS CRIM1 LSM14A CA12 METTL8 SEC24D CYP3A5 DNAH14 IGSF11 SPAG1 CASK PCDH9 TESC NDE1 QRICH1 MMAB PON2 TMC7 TET3
NRG1 DAPK2 DSCAML1 HGSNAT UBE2I DKK1 CREBBP PACS1 SLTM CUL5 ECE1 LGR4 CCNJL UBXN7 NOP53 BBS9 SMAD2 PLCB4 PSD3 CFDP1 PAIP2 ECHDC1 DCAF7 ADAM9 IRS2
RNF19A EHBP1 ITPRIPL2 PAFAH1B1 BRWD3 GNB1 LMCD1 ERC1 ZNF33A PDE8A RSBN1L TUG1 ZNF292 RND1 SELENOS ZNF592 AFF4 CNTNAP3B PTK2 DPY19L3 ZNF644 CHD9 CRY1 RBPMS VOPP1
SH3D19 ORC5 CAMK1D MTA3 HOMER2 ARHGAP21 CHN1 NUBPL TBC1D8 FAM241A CYRIB SGCE SRGAP1 CREM DIP2C MYO1D EPC1 CACNA1D SMYD3 TTC23 PRKD2 IST1 MDM2 ZHX2 SEC24B
MYO6 COL4A6 NSMCE2 RALGPS2 CLMN ATP2B1 RUSC2 CSNK1G1 PRKCA NPLOC4 PLCB1 NAA50 ZNF623 SLC6A4 MRC2 PALS2 CRTC3 PCMTD1 PUM1 ZSCAN5A SANBR HSD17B11 ST6GAL2 ADAMTS10 LIMS1
MLXIP DNAJC22 JADE1 UBE4B PHLDB2 BCAS3 AXL GALNT15 ARMH1 ACBD3 HIPK2 ANXA11 KLHL5 SCN9A PLEKHH2 TRA2A PTBP3 NT5C2 PCCA DPY19L1 RORA ALCAM PCNX2 KMT2E PLEKHA5
TSPAN14 PAPPA MAP4K4 ARHGAP42 PABPC1 KLF7 NUAK1 FAM107B MAP3K2 PHF20 INO80 SNW1 DENND11 CLINT1 ARHGAP29 BLTP2 LAMB1 TRIP11 DENND4A NETO2 RAB1A FAU SMURF2 LARGE1 FTO

Down-regulated or lower (500):
AAGAB, ABCC1, ABCC4, ABI1, ABTB3, ACACA, ACLY, ACSL3, ACTG1, ACTN4, ADCY8, ADGRG6, ADPGK, AGPAT5, AHCYL1, AHI1, AHNAK2, AKAP1, AKR1B10, AKR1C1, AKR1C2, AKR1C3, AKT2, ALDH3A1, ANAPC5,
ANXA1, ANXA2, AP1S3, AP2S1, APP, ARL4C, ASAP2, ASPH, ASPM, ATAD2B, ATP1B1, ATP5F1B, ATP5MC1, B4GALT1, B4GALT5, BASP1, BAZ1B, BAZ2A, BCL2L1, BCLAF1, BICDL1, BOD1L1, BRCA1, BRI3BP, BRIP1,
BSG, BUD23, BZW2, C5, CACNA2D1, CALM2, CALR, CALU, CANX, CAPN2, CAPNS1, CAVIN1, CCAR1, CCDC47, CCDC88A, CCNY, CD151, CD2AP, CD44, CDC123, CDC27, CEACAM6, CENPF, CENPO, CENPP,
CFH, CHD4, CHMP4B, CHST11, CKAP4, CKAP5, CLASP1, CLIP2, CLPTM1, CLTC, CMIP, CMTM8, CNNM1, COASY, COPB1, CSDE1, CSE1L, CTR9, CTSD, CUX1, CYP4F3, DARS2, DBF4B, DDI2, DDX5,
DDX56, DHDDS, DLGAP3, DMAC2L, DNAJC5, DST, DYNC1H1, EDN1, EFNA5, EGFR, EIF2AK2, EIF3I, EIF4B, EIF4G1, EIF4G3, EIF5AL1, ELOVL6, EMC10, EMC3, ENO1, EPB41, EPB41L1, EPHX1, EPRS1, ERC2,
ETV6, EVA1C, EXO1, EXOC4, EXT1, EXT2, EYA4, EZR, FADS2, FAM222B, FANCA, FANCI, FASN, FDPS, FGA, FGB, FGD6, FLII, FLNA, FLNB, FMNL2, FN1, FRMD5, FTH1, FTL,
GAPDH, GCNT2, GNPDA1, GPATCH2L, GPHN, GPR39, GPRC5A, GPX2, GRAMD1B, GSK3B, GSPT1, GSTP1, GULP1, GXYLT1, H3-3B, HACD3, HADHA, HCFC1, HDAC7, HECW1, HERC1, HIF1A, HJURP, HNRNPLL, HNRNPU,
HNRNPUL1, HP1BP3, HRNR, HSP90AA1, HSP90AB1, HSPA9, HSPBP1, HSPD1, IARS1, IGF1R, IGF2BP1, IGF2BP3, IKBIP, ILRUN, IMMT, INPP4B, INTS10, IPO7, IQGAP1, ITGA3, ITPKC, KAT6A, KCMF1, KDELR1, KIAA1958,
KIF20B, KIF21A, KIF23, KIF3C, KMT2A, KNTC1, KPNA4, KPNA6, KPNB1, KRT18, KRT7, KRT8, KRT81, KTN1, KYNU, LAMA5, LARP4, LDHA, LHFPL2, LIMA1, LIMK1, LIPH, LMNA, LMNB1, LNX1,
LOC112694756, LPP, LRIF1, LRP8, LTBP4, MAGI3, MAP1B, MAP3K14, MAP3K20, MAP3K3, MAP4, MAP7, MAPKAP1, MARK2, MARK3, MCM4, MCM8, MDN1, MGAT5, MIDN, MINK1, MISP, MKI67, MLEC, MLLT10,
MORC4, MOSMO, MPRIP, MRPS34, MRTFA, MSI2, MSL1, MUSK, MYDGF, MYO1E, MYO5A, MYOF, MZT2A, NARS2, NCEH1, NCOA3, NCOR1, NEDD4, NEIL3, NF1, NFIA, NFIB, NHS, NHSL1, NIPSNAP1,
NME1, NPAS2, NQO1, NR6A1, NRCAM, NSD2, NUFIP2, NUP155, NUP42, OLA1, OSMR, PA2G4, PAPSS2, PARD3, PBX1, PCDHB16, PCYOX1, PDE4B, PDE7B, PDIA6, PDPR, PDZD8, PFN1, PHIP, PIP4K2A,
PKM, PKP4, PLAA, PLEC, PLEKHA7, PLEKHM3, PLIN3, PLOD2, PLPP1, PLXNB2, PMS1, PNPT1, POLA1, POLR1A, POLR2L, POTEF, POU2F1, PPIB, PPP2R2A, PPP2R5E, PPP3CA, PRC1, PRDX1, PRKDC, PROC,
PRPSAP2, PRRC2C, PSMA4, PSMC4, PSMD1, PSMD2, PSMD8, PTGES3, PTGR1, PTMS, PTPN6, PTPRG, PUM2, PUS7, R3HDM1, R3HDM2, RAB10, RAD18, RAD51B, RALGAPA1, RANBP17, RARRES1, RB1CC1, RBFOX3, RBM26,
RBM47, RBMX, RCOR1, RDH11, RDX, RHOT1, RNF213, RNF43, ROBO1, ROCK2, RPL15, RPL19, RPL23, RPL23A, RPL35, RPL38, RPL7A, RPLP0, RPLP1, RPS12, RPS19, RPS2, RPS5, RPS6, RPS8,
RPTOR, RRM1, RSPO3, RTN3, S100A10, S100A4, S100A6, SAE1, SAMD5, SCAMP2, SCD, SEC23B, SEMA4B, SEPTIN9, SESTD1, SF3B1, SHANK2, SIPA1L1, SLC16A4, SLC1A5, SLC20A2, SLC23A1, SLC2A6, SLC38A1, SLC38A10,
SLC3A2, SLC7A11, SLC7A5, SLC7A6, SLC7A7, SLMAP, SMAD3, SMARCA1, SMC4, SMIM44, SNRPB, SNRPD2, SNX5, SNX9, SOCS4, SPIDR, SPIRE1, SPTBN1, SQSTM1, SRPK2, SRSF10, SSH2, STAG2, STAT3, STX8,
SUPT6H, SUZ12, SYNE2, SYNGAP1, SYNJ2, SYT1, TAGLN2, TALDO1, TANC2, TANGO6, TAPBP, TBC1D31, TBC1D5, TCF20, TEAD1, TFAP2A, TFCP2, TGFBR3, TGOLN2, TIMM50, TIMP1, TJP1, TM4SF20, TMEM135, TMEM192,
TMPO, TNPO1, TNS3, TOP2A, TPI1, TPM4, TPR, TPX2, TRIB3, TRIM28, TTC28, TTL, TUBA1B, TUBB, TUFM, TXN2, U2SURP, UBAP2, UBB, UBE2G1, UBL4A, UBR4, UCK2, UGDH, UGGT1,
USP32, USP37, VASP, VCL, VCP, VDAC2, VPS26A, VPS35, VPS72, VTI1A, WAC, WDHD1, WDR43, WWTR1, XPO1, XPO6, YWHAB, ZBTB38, ZCCHC7, ZFR, ZMPSTE24, ZNF367, ZNF609, ZNF782, ZXDC
